Organism: Homo sapiens
Source: Enrichr library LINCS L1000 Chem Pert
Set type: genes differentially expressed after treatment with a drug or compound
Resource: https://clue.io/

Up-regulated or higher (19):
ITGB1BP1, NPHP4, LILRB3, ACLY, COPZ2, USP6NL, ATP6V0A2, SLC27A3, PRPF4, COPS7B, APOOL, FRZB, TM4SF1, PTMA, ACOX1, ASAP2, EXT1, RBKS, MLX

Down-regulated or lower (27):
AIMP2 ATP9A ATRX BLOC1S1 CACNB2 CAPNS1 CAPRIN1 CCL5 CDV3 CHD7 CLEC4M CRB1 CSPG5 CYP2A7 DHRS2 FGA GCAT GNG11 GNL3L HESX1 HLA-DRA KDELR2 NXT1 PLEKHM1 PPP2R5D
XBP1 ZNF287

Gene set: CPC020 A549 6H-triamterene-10.0
